Organism: Homo sapiens
Source: Harmonizome dataset Tahoe Therapeutics Tahoe 100M Perturbation Atlas
Set type: drug perturbation
Association: gene-drug perturbation associations by differential expression of gene following drug perturbation
Measurement: gene expression by RNA-seq

Increased expression (100):
GPC6, SERPINE2, HIVEP3, HNRNPA2B1, TANC2, ROBO1, ZBTB20, NKD1, ATP13A3, KCNMA1, NAV2, SEPTIN9, MYH9, JARID2, UBE2E2, FN1, FMNL2, UVRAG, PPFIBP1, IST1, SFPQ, RALY, PBX3, COA1, VOPP1,
SDCCAG8, SLC2A3, CTBP2, SRFBP1, ESYT2, FGFR2, VGLL4, SMG6, ZNF638, UBR5, PTPN14, EEF2, KLC1, TAOK1, FAT1, AKAP12, OXR1, NALF1, PTPRN2, WWOX, SEMA3A, RABGAP1, VGF, WAC, UPF2,
SUPT3H, NCKAP1, MAGI2, YTHDC1, BMPR1A, NHSL1, RPS24, PRKCA, PTK2, AGO3, ASPH, EGLN1, NEMF, WRN, HMGA2, PCCA, RPL35A, RPL15, USP36, NUP58, ROBO2, SLC8A1, ARIH1, NQO1, ZEB1,
PTBP2, ITFG1, YEATS2, GRIK5, CLTC, NACA, COPA, MYOF, CALR, YWHAE, ANXA11, ZNF644, PACSIN2, MAPK6, MATR3, GSTP1, NGLY1, TRIO, RSRC1, CD2AP, RPS8, PGK1, SMURF2, MACF1, RAPGEF2

Decreased expression (100):
NDRG1 PDE4D MYO1E FNDC3B ELL2 HSPA5 GAPDH HSP90B1 LAMB3 IGF2 PLOD2 IGFBP3 KYNU ERRFI1 AKAP13 ATP2C2 STC1 GRB10 PABPC1 MAST4 TPT1 MCTP1 MXD1 LDHA HSP90AA1
ZC3HAV1 MCTP2 DSCAM KRT17 PTPN12 MCL1 FMN1 ANXA1 HNRNPC NPTN EPS8 ARID4B PLAUR RERE PHLDB2 TJP1 RB1CC1 ACTG1 TAX1BP1 ANO6 GPRC5A B2M MDM2 RICTOR PDIA3
TCF7L2 SMURF1 DDX60 HLA-B ERC2 PPP2R2A CAPZA1 TSC22D2 RIGI BAIAP2L1 RPS3 ITGB1 ATP11B ATOSA SEMA3C RAB1A RBM39 BACE2 IFIT3 ITGA2 SND1 PARD3 NAP1L1 MEF2A KANSL1
GBE1 NAMPT SEPTIN7 EXT1 MAP4K4 TMSB10 NR3C1 BZW1 RNF145 JMJD1C CCNI IFIT2 LOC112694756 DLG1 FTH1 KDM3A HSP90AB1 ZC3H11A LMO7 RNF24 FLNB S100A10 YAP1 WASF2 RAB5A

Gene set: Mozavaptan_NCI-H2122
Mozavaptan perturbation in NCI-H2122 cell line (Tahoe Therapeutics)
